# PF-4800567

Organism: Homo sapiens
Source: Enrichr library LINCS L1000 Chem Pert Consensus Sigs
Set type: genes differentially expressed after treatment with a drug or compound
Resource: https://maayanlab.cloud/sigcom-lincs/#/Download

Up-regulated or higher (244):
ABCG2, ACSL5, ADAMDEC1, ADCY1, ADCY2, AGL, AKT3, ALOX5AP, AMIGO2, ANP32E, ANXA10, AP2B1, APOBEC3B, APOC1, ARMCX2, ASPA, BAG2, BCL2A1, BEX1, BHLHE41, BRINP1, BUB1, C1GALT1, CCDC68, CCDC92,
CCL11, CCL19, CCL8, CCNB1, CD200, CD38, CDC20, CDC37L1, CDH1, CELF2, CEP170, CEP55, CHEK1, CITED2, CKS2, CLNS1A, CNN1, CRABP1, CST7, CTBP2, CTSE, CTSZ, CXADR, CXCL10, CXCL11,
CXCL13, CXCL14, CXCL9, CYBA, DAAM2, DAPK1, DDAH1, DEPTOR, DIPK1A, DKK1, DLGAP5, DNMT3B, DPYSL2, DTX4, DUSP2, DYRK3, EFHD1, ENC1, ENO2, ENPP2, EOGT, EPCAM, ERMP1, ESRP1, FBP1,
FGD6, FKBP14, FNBP1, FOCAD, FST, FTO, FUT8, GABRA5, GALC, GALNT1, GEM, GGCT, GNPTAB, GOLGA8H, GPM6B, GPX4, GZMB, HACD1, HAS2, HDAC9, HMGB2, HNMT, HOXC10, HPGD, HSPA13,
IDE, IDO1, IFIT1, IFNG, IKZF1, IL2RB, IMPDH2, INPP5F, IRF4, IRX5, ITGAE, ITM2A, JMJD6, JPT1, KCNMB1, KCTD14, KIF14, KPNA2, KRT7, KRT8, LAMP5, LGALS3BP, LIN28A, LPAR1, LSM5,
LTF, MAP7, MAPK13, MATN2, MBP, MCTP1, MDFIC, MEIS2, MFHAS1, MLLT3, MMP12, MRPS16, MSH2, MTRR, MYB, MYBL1, MYOF, MZB1, NCAN, NEFH, NKG7, NPTXR, NR3C1, NR4A2, NT5C2,
NUP85, NXN, OLFM4, P2RX5, PAK1, PBX1, PCLAF, PDE4D, PDZRN3, PFKL, PFKP, PFN2, PITPNC1, PKD2, PKM, PLAAT3, PLAAT4, PLGRKT, PLK2, PLP1, PLXNC1, PMP22, PNMA8A, POLR3G, POU5F1B,
PPP3CB, PRKACB, PRKCB, PRNP, PRPF4, PSIP1, PSPH, PTBP3, PTEN, PTGDS, PUF60, RAB23, RBPMS, RCAN1, RCAN2, RHOB, RIMS3, RND1, ROR1, RRS1, RSF1, SAP30, SCGB2A2, SCUBE2, SERPINI1,
SH3YL1, SIK1, SLAMF7, SLC2A3, SLC38A10, SLC39A4, SMAD7, SMARCA2, SMC1A, SMC2, SNAP25, SPIN1, SPINT2, SRC, SST, ST6GALNAC2, STMN2, SUGCT, TBCD, TENT5C, TES, TESC, TFEC, TGFBR1, TMEM47,
TMOD3, TOB1, TOP2A, TPM2, TSPAN4, TTC39A, TXNDC9, UNC13B, UPP1, WDR7, WIF1, WT1, XCL1, XK, XPO7, YWHAH, ZNF124, ZNF532, ZSCAN18

Down-regulated or lower (247):
ABLIM1, NPIPB3, C5AR1, IFITM3, CALML5, CDH2, PRAME, MSMB, NR2F2, FABP4, MGLL, BEX3, TIMM9, MAFB, WLS, F13A1, CETN2, SERPINA3, LBP, DCN, MAGEA6, HILPDA, MAPKAPK2, AKR1C2, NDE1,
NEBL, MTUS1, STATH, LEF1, SLC38A1, CLEC7A, AKR1B10, RNASET2, MT1M, AIF1, SOBP, CIAO3, ALDH1A2, GNAS, MSMO1, KDM3A, C7, SPRY1, UGT2B28, ALDH1A3, ACKR3, RPIA, TNFRSF25, SPARCL1, TGFBI,
MAGEA3, TMEM45A, HMGCS2, LAMB1, MT1E, EDN3, ZNF586, TPPP3, LMO2, VWF, CYP17A1, ZYX, GOLT1B, ELK3, NFATC3, ABCC5, ZNF512B, HEBP2, TIMP1, RNASE1, MAGED2, APOA1, S100A2, ABCC1, LIMS1,
CDS1, GAPDH, SLC19A2, PI3, NAMPT, ALB, SLC12A2, PCK1, PAH, RUBCNL, CACNA1D, S100A9, NSDHL, NCF2, RHOBTB3, MBOAT2, KCNQ1, CD36, EIF1AY, THBS4, PDPK1, AQP3, HSD11B2, TNNT1, ROBO1,
PLA2G2A, CEACAM5, E2F2, TRH, PKIA, DNAJA3, MT1HL1, STAB1, MSLN, IGFBP5, ITGA5, FN1, LYVE1, COLEC11, MAGEA12, DNAJC7, CLIC5, IL1R1, ELOVL2, RELB, DHCR7, SPTSSA, ADH1B, CDC25B, PTX3,
FOXO1, EPHB2, NKX3-1, PTPRN2, MT1H, AZGP1, ERGIC2, TCF4, SERPINB2, YIPF6, CYTL1, CPVL, EMP1, CSGALNACT1, PCSK6, LPAR6, SYT17, TMEM100, SYBU, G0S2, HBB, LAMA4, RABEP2, INSIG1, FGFR1,
TREM1, SLBP, PALMD, PRDX2, LCN2, TSPAN7, FBN1, CHST15, GSTA1, TFPI, AQP9, BAD, PPBP, LYZ, CASP2, SGK1, BAALC, PRSS8, EIF5A, FGFR3, FABP6, MB, SPON2, BMP7, NPTX2,
DLST, CDIPT, DLK1, SLPI, IFI6, COL2A1, RPS4Y1, PDXDC1, TNFSF10, NPL, POR, SELENOP, CD34, INHBB, MT1G, S100P, USP7, RBP4, CD302, C1R, STAR, GATM, ATP1A1, COL1A2, COG7,
COL18A1, SCGB1A1, SORBS3, EAPP, ABAT, TUBB6, CXCL8, BPIFA1, ZNF91, TF, CD93, CXCL2, COL3A1, NID1, AQP1, KLHDC10, SQLE, SLC26A2, L1CAM, COL9A3, ADIPOQ, GPC3, FGG, CD163, LPL,
MME, ARHGAP6, EFNA1, NPY1R, CFI, FAM114A1, CDH5, KDM5D, HMGCS1, PVALB, PDZD2, APOB, CYP51A1, ZNF185, SERPINA5, CNN3, RELN, ACSL3, MEOX2, RRAGD, SMAD1, ELOVL5
